Organism: Mus musculus
Source: Enrichr library HDSigDB Mouse 2021
Set type: gene signatures collected for Huntington's disease research
Resource: https://www.hdinhd.org/

Genes (1114):
Abat, Abca13, Abcc12, Abcd2, Abcg4, Abhd5, Ablim1, Acsbg1, Acsl6, Adam11, Adam12, Adam23, Adamts1, Adamts15, Adamts16, Adamts2, Adamts4, Adamts5, Adamtsl1, Adarb2, Adcy5, Adcyap1, Adgrb1, Adgrg1, Adgrg5,
Adgrv1, Adra2a, Adrb1, Adrb2, Afp, Agfg2, Agxt2, Aif1l, Ajap1, Akain1, Alas1, Aldoa, Alg10, Alg13, Alox5ap, Alpk2, Alx4, Amer3, Amotl2, Anapc5, Angel1, Ankrd13a, Ankrd22, Ankrd26, Ankrd54,
Ankrd6, Anks3, Anln, Ano7, Anxa3, Ap2a1, Apba1, Aph1a, Aplp2, Apoa1, Apobec4, Aprt, Aqp6, Aqr, Arap3, Arfgap1, Arhgap32, Arhgap35, Arhgap6, Arhgef10, Arhgef7, Arid4a, Arl3, Arpp21, Arsj,
Asgr1, Asprv1, Atg9b, Atoh1, Atoh7, Atp2b4, Atp6v0a1, Atp8b4, Atxn7l3b, Avpr2, Azin2, B4galt5, Barhl1, Barhl2, Bcan, Bcl2l15, Bdh2, Bdkrb1, Bean1, Bend7, Best3, Bhlhe22, Bicd1, Bmp1, Bmp2,
Bmp4, Bnip1, Boc, Bola2, Borcs6, Brf2, Btn2a2, C1ql3, C1qtnf3, C1qtnf7, Cab39l, Cables1, Cacfd1, Cacna2d1, Cacnb2, Cacnb3, Cacng8, Cadps2, Calhm6, Calm2, Calm3, Calml3, Camk2a, Camk2n1, Camkk2,
Capn5, Carhsp1, Carmil1, Casp12, Cavin3, Cblb, Cbln1, Cbln2, Cbln3, Ccdc136, Ccdc141, Ccdc187, Ccdc88b, Ccm2l, Ccn3, Ccnd2, Ccno, Ccp110, Ccser1, Cd180, Cd226, Cd247, Cd84, Cdadc1, Cdc14b,
Cdc42ep1, Cdc42ep4, Cdc73, Cdh10, Cdh15, Cdh18, Cdhr1, Cdhr3, Cdk14, Cdk2ap2, Cdkn1c, Cebpb, Cebpd, Celf1, Celsr2, Cenpn, Cep295nl, Cep43, Cer1, Cerk, Cers6, Cfap44, Cfap61, Cfap97, Cfl2,
Cflar, Cgref1, Chd1l, Chd7, Chd8, Chdh, Chgb, Chn2, Chodl, Chp1, Chpf2, Chrd, Chrna2, Chrna3, Chrnb2, Chst12, Chst2, Chst3, Chst5, Chst7, Ciita, Cldn14, Cln5, Clstn2, Cltc,
Clvs2, Cmip, Cmtm5, Cmtm7, Cnot12, Cnp, Cntn1, Cntnap2, Cobl, Cog4, Col27a1, Colec10, Cope, Coro7, Cpa3, Cpa4, Cpb1, Cpb2, Cpxm2, Cracr2b, Creb3l4, Creb5, Crh, Crot, Crtac1,
Crym, Csdc2, Csrp1, Ctnna1, Ctnna3, Ctr9, Cx3cl1, Cyb5a, Cyp2r1, Cyp39a1, Cys1, Cyth1, Daam2, Dact1, Dact2, Dagla, Dalrd3, Dapk1, Dbnl, Dbt, Dcaf8, Dcbld1, Dclk1, Dcx, Ddx28,
Ddx49, Ddx5, Dennd10, Dennd11, Derl1, Desi1, Dexi, Dgkg, Dgkz, Dhcr7, Dhh, Dhodh, Dhx38, Dhx58, Diras2, Disp3, Dkk1, Dkk2, Dlc1, Dleu7, Dlg1, Dll1, Dmpk, Dnah11, Dnajb1,
Dnajc12, Dnajc15, Doc2a, Dok6, Dpp6, Drg2, Dscaml1, Dtx4, Dusp10, Dusp6, Ece1, Edar, Edil3, Eef2kmt, Efcab11, Egflam, Egr4, Elac1, Elapor1, Elavl2, Elavl4, Elmod1, Eloa, Elovl5, Eml2,
Eml5, Emx2os, Enc1, Endou, Eng, Engase, Eno1b, Eomes, Epdr1, Epha4, Ephb2, Epop, Epsti1, Erbb2, Erbb4, Ercc2, Erg, Erich3, Etv1, Extl1, Eya4, Fabp7, Fam124b, Fam170b, Fam171b,
Fam174b, Fam181b, Fam229a, Fam72a, Fam78b, Fank1, Farp1, Fat2, Fbn1, Fbrs, Fbxl19, Fbxl3, Fbxo2, Fbxo25, Fbxo32, Fbxo34, Fbxo7, Fbxo8, Fcrlb, Fermt1, Fgd3, Fgf1, Fgf5, Fgfr1, Fkbp2,
Fkbp9, Flrt3, Fndc5, Fndc7, Fnip2, Foxf2, Foxn2, Frem2, Frmd3, Frmd5, Frmd6, Fscn1, Fsip2, Fstl5, Fut10, Fuz, Fzd7, Fzd8, Fzr1, Gabarapl1, Gabra4, Gabra6, Gabrb1, Gad1, Gad2,
Gadd45a, Galnt16, Galnt3, Galnt5, Galnt9, Galntl6, Gcnt2, Gde1, Gdf7, Gdpd1, Gfap, Ghr, Gigyf1, Gins4, Gjb3, Glb1l2, Glb1l3, Gldn, Glul, Gnai1, Gnb5, Gng5, Golim4, Golph3l, Gorasp1,
Gp2, Gpat2, Gpat3, Gpatch3, Gpm6a, Gpr137b, Gpr151, Gpr161, Gpr17, Gpr37l1, Gpr52, Gpr85, Gprasp3, Gprc5c, Gprin3, Gpt2, Gpx3, Grem1, Grhl1, Grhl2, Grhpr, Gria3, Grik2, Grik3, Grip1,
Grk5, Grm3, Grm4, Grm8, Grwd1, Gspt1, Gtf2f2, Gtf2h2, Gtf2ird2, Hbp1, Hbs1l, Hcn4, Hdac9, Hdhd2, Heatr1, Hebp2, Hepacam, Hes7, Hgf, Hikeshi, Hlf, Hmg20b, Hmga2, Hmgcll1, Hoga1,
Homer2, Homer3, Hp, Hrh3, Hs3st1, Hs3st5, Hspa1a, Hspa1b, Hspb3, Hspb7, Hspb8, Htt, Hypk, Ica1, Id4, Ier5l, Ifit1bl1, Ifit2, Ift27, Igfbp3, Igfbp5, Igsf11, Igsf3, Il24, Il25,
Il6st, Inf2, Inppl1, Insm1, Insyn1, Ip6k3, Ipcef1, Ipo5, Iqck, Iqgap1, Iqsec1, Iqsec3, Irag1, Isg20, Islr2, Kbtbd6, Kbtbd7, Kcna1, Kcnab2, Kcnc1, Kcnd1, Kcnd2, Kcng4, Kcnj11, Kcnj6,
Kcnj9, Kcnk9, Kcnmb2, Kcnn2, Kcns2, Kcp, Kctd12, Keap1, Khdrbs2, Khk, Kif16b, Kif5c, Kifc3, Kirrel3, Kit, Klf10, Klf7, Klhl1, Klhl33, Klhl35, Klhl8, Klrd1, Kpnb1, Krt18, Krt71,
Krt74, Krtap11-1, Krtap27-1, Krtap29-1, L1cam, Lamc2, Lbr, Lbx1, Lcp1, Lgi1, Lhx5, Lig4, Lingo3, Lipa, Lipg, Liph, Lmbrd1, Lmcd1, Lmnb1, Loxl2, Lpl, Lpp, Lratd1, Lratd2, Lrp2,
Lrrc1, Lrrc10, Lrrc34, Lrrc37, Lrrc38, Lrrc3b, Lrrc4c, Lrrc73, Lrriq3, Lrrtm2, Lrrtm3, Lurap1l, Luzp1, Lypd3, Lyrm1, Mab21l1, Mab21l2, Mab21l4, Mal2, Man2a2, Maoa, Map1a, Map3k13, Map3k9, Map6,
Mapk1ip1l, Mapk4, Mapkapk3, Marchf11, Marchf4, Marcks, Masp1, Matn1, Mbnl1, Mbnl3, Mcidas, Mctp1, Mdga2, Mecom, Medag, Megf10, Meis2, Meltf, Met, Mettl8, Mfap3l, Mfn2, Mgat5b, Mgp, Mgst2,
Mia2, Miat, Mid1ip1, Miga2, Mkrn2os, Mlh1, Mlycd, Mmab, Mmd, Mob3b, Mobp, Mocs2, Mog, Mok, Morn4, Moxd1, Mpped2, Mrc1, Mrln, Mrpl19, Mrpl24, Mtcl1, Mtcl2, Mtcp1, Mtf1,
Mthfd2, Mtmr4, Mtnr1a, Mul1, Mx2, Mycn, Myg1, Myh10, Myo19, Myoc, Myom2, Myrf, Naaladl2, Naf1, Nagpa, Nanos1, Nap1l5, Nasp, Nav1, Nav3, Ndel1, Ndrg1, Ndrg4, Ndufb11b, Ndufs2,
Ndufs3, Neat1, Neb, Nebl, Nectin1, Nectin2, Nedd4, Nefh, Nefl, Nell2, Nemp1, Nemp2, Net1, Neurl3, Neurog2, Nhlh1, Nhsl1, Nipsnap1, Nkain2, Nln, Nlrc4, Nmral1, Nmt1, Nnt, Nomo1,
Nos1, Nos1ap, Npl, Npsr1, Nr2c2, Nr4a2, Nrn1, Nrtn, Nsg1, Nt5e, Nus1, Nxnl2, Obscn, Ocln, Onecut2, Opn4, Oprd1, Oprk1, Oprm1, Orai2, Orc5, Osbpl10, Osbpl1a, Osbpl5, Otog,
Otub2, Oxsr1, Paqr8, Parp11, Parp6, Pawr, Pax6, Pbx2, Pbxip1, Pcare, Pcdh10, Pcdh9, Pclo, Pcp4l1, Pcsk9, Pde1c, Pde3a, Pde4b, Pdlim4, Pdzd2, Pelo, Pfkfb3, Pgm3, Pgm5, Phf14,
Phgdh, Phldb1, Phldb3, Phyh, Pign, Pih1d2, Pikfyve, Pkib, Pknox2, Pkp2, Plcd3, Plch1, Plekha6, Plekhh2, Plk1, Plp1, Plppr4, Plppr5, Plxna4, Pmm1, Pnma2, Pnmt, Podxl, Polk, Poll,
Polr3h, Pom121, Pomgnt2, Pomt1, Ppox, Ppp1r12b, Ppp1r13b, Ppp1r17, Ppp1r1b, Ppp1r9a, Ppp2cb, Ppp2r1a, Ppp4r4, Prag1, Prcc, Prdm13, Prdm8, Prkar1a, Prkcg, Prmt1, Prmt8, Prnd, Prox1, Prr16, Prss12,
Prss16, Prune2, Psca, Psmb10, Psme3, Ptchd1, Ptdss2, Pter, Ptpdc1, Ptpn23, Ptpn5, Ptprk, Ptpro, Ptprq, Ptx3, Pwwp3b, Pyroxd1, Rab3b, Rab6a, Rab7b, Rabac1, Rad51ap2, Rapgef3, Rapgefl1, Rasl10b,
Rassf5, Rassf9, Rbbp8, Rbm20, Rbm43, Rbp3, Rcc1l, Rel, Rffl, Rfx3, Rfx5, Rfx7, Rgma, Rgs16, Rgs3, Rgs4, Rgsl1, Rhno1, Rhoc, Rhoq, Rims3, Rin2, Ripor2, Rit2, Rnaseh2b,
Rnd2, Rnf133, Rnf152, Rnf182, Rnf217, Rnh1, Robo1, Robo2, Rora, Rpp25, Rpp40, Rprm, Rps19, Rrp36, Rsad2, Rspo2, Rspo3, Rsu1, Rtkn, Rtl9, Rttn, Runx1t1, S100b, Samd10, Samd14,
Samd3, Samhd1, Sap130, Saxo5, Saxo6, Scel, Scg2, Scg3, Scgn, Schip1, Scn2a, Sdhaf2, Sec16b, Sel1l3, Sema4d, Sema6d, Septin1, Serpinh1, Sfmbt2, Sgcz, Sgpl1, Sh2b1, Sh3pxd2a, Sh3pxd2b, Shank2,
Shc3, Shh, Shisa6, Shld1, Shroom3, Sidt1, Sim2, Sipa1l3, Skor1, Slc12a4, Slc12a5, Slc16a9, Slc17a7, Slc18a3, Slc1a1, Slc22a5, Slc24a2, Slc25a19, Slc2a12, Slc2a13, Slc30a1, Slc32a1, Slc35b4, Slc36a1, Slc38a5,
Slc4a4, Slc52a2, Slc6a1, Slc6a2, Slc6a7, Slc8a3, Slc9a7, Slf1, Slitrk4, Slitrk5, Slitrk6, Sln, Smad4, Smim12, Smim3, Smyd4, Snai2, Snhg8, Snph, Snrnp40, Snrpd2, Socs2, Socs5, Sorbs2, Sorcs3,
Sort1, Sox4, Sp100, Sp5, Spata13, Spata46, Sphk1, Sphk2, Sphkap, Spmip1, Spns2, Spock3, Spop, Sptssb, Sqstm1, Srrm4, Sspn, St18, St3gal5, St6gal2, Stac, Stard5, Stat2, Stat3, Steap3,
Stk10, Stk32a, Stmn2, Stmn4, Stn1, Stra6, Stx16, Stx18, Styxl1, Sult1a1, Susd6, Svep1, Sybu, Syn3, Synm, Syp, Syt1, Syt4, Taf1, Taf4b, Taf6l, Tafa2, Tbc1d8b, Tcf12, Tcf21,
Tcp11l2, Tent2, Tent5a, Tex47, Tfap2a, Tfap2b, Tfdp2, Tgfb3, Thnsl1, Thumpd1, Timm22, Tjp2, Tlcd4, Tll1, Tlr4, Tlx3, Tmc2, Tmeff1, Tmem127, Tmem143, Tmem150c, Tmem163, Tmem175, Tmem176a, Tmem231,
Tmem236, Tmem41a, Tmem44, Tmem59, Tmem63a, Tmem71, Tmtc1, Tmx3, Tnfaip2, Tnfaip8, Tnks2, Tnrc6a, Tns1, Tom1, Tom1l1, Tomm40l, Tomt, Tor3a, Tpp2, Tppp3, Tprkb, Trabd2b, Tram1l1, Tram2, Trappc3,
Trdmt1, Trhde, Trib1, Trim17, Trim29, Trim32, Trim46, Trim55, Trim6, Trim67, Triqk, Trit1, Trmt9b, Trpc5, Trpc6, Trpm3, Trpv6, Tspan33, Tspan6, Tspan9, Tspoap1, Ttbk2, Ttc39c, Ttc8, Ttll3,
Ttyh1, Ttyh2, Tub, Tuft1, Txlna, Txndc11, Tyms, Ubiad1, Ubn1, Ubtd2, Unc5d, Uqcrc2, Urm1, Usf3, Ush1c, Usp31, Usp43, Usp44, Usp7, Utp25, Vamp1, Vcan, Vcf1, Vdr, Vegfa,
Vill, Vldlr, Vopp1, Vps26b, Vps35l, Vrk3, Vsnl1, Vsx1, Vwc2, Vwc2l, Wasf2, Wbp1, Wdr20, Wdr73, Wdr91, Wdsub1, Wfdc1, Whrn, Wipf1, Wwc1, Yeats2, Zbed3, Zbtb10, Zbtb17, Zbtb18,
Zbtb37, Zbtb7b, Zc3h14, Zcchc24, Zcchc9, Zdhhc17, Zdhhc22, Zdhhc23, Zfand1, Zfat, Zfp36l1, Zic1, Zmiz2, Zp2

Gene set: Genes Changed In Human Granule Cells Vs Basket Cells GSE101912
Study: GSE101912
